# APTO-253_CHP-212

Organism: Homo sapiens
Source: Harmonizome dataset Tahoe Therapeutics Tahoe 100M Perturbation Atlas
Set type: drug perturbation
Association: gene-drug perturbation associations by differential expression of gene following drug perturbation
Measurement: gene expression by RNA-seq

APTO-253 perturbation in CHP-212 cell line (Tahoe Therapeutics)

Increased expression (100):
IGF2, VCL, HSP90AA1, TCF7L2, ZSWIM6, PTMA, LGR5, HSP90AB1, COL1A1, CRH, GAPDH, GLCCI1, PLPP1, RPL23, TLE4, TPST1, NCAM2, MAP1B, VIM, PABPC1, FERMT2, STK38L, RPS6, EGR1, SYT1,
ENO1, RBPJ, RPL34, LOC102724023, MED13L, MEIS2, HILPDA, HOMER1, MAN1A1, PHOX2B, CD36, CPNE8, PNRC1, FAM107B, CBX3, LGALS3BP, FTL, KTN1, GATA3, ARID1B, MARCKS, PRSS12, ADAMTS1, RABGEF1, PKM,
RUNX1T1, MAP4, SYNPO2, MYO1E, FBXL7, SLIT2, PCDH17, SIK2, ARHGAP24, TMTC2, ITGA1, ATP2B1, H1-0, ARHGAP42, TEAD1, RPS23, S100A9, ADAMTS9, RPL36, TIMP2, DDX1, BTBD7, ENPP2, RPL27, SEPTIN7,
MX2, PDE3B, APLP2, RPL19, PTPRK, PDE7A, CACNA2D1, CXXC5, ADNP, REXO2, PDE3A, RCOR1, RAB7A, HSPD1, IER3, DGKH, SLITRK6, PTPRE, PDE10A, CDKN1C, B2M, PSMD3, BPTF, RNASEH2A, TBX2

Decreased expression (100):
- NRG1 (neuregulin 1)
- PLAT (plasminogen activator, tissue type)
- GBE1 (1,4-alpha-glucan branching enzyme 1)
- SPAG9 (sperm associated antigen 9)
- HSPA5 (heat shock protein family A (Hsp70) member 5)
- FNDC3B (fibronectin type III domain containing 3B)
- SPTBN1 (spectrin beta, non-erythrocytic 1)
- TRIO (trio Rho guanine nucleotide exchange factor)
- RPL38 (ribosomal protein L38)
- RPTOR (regulatory associated protein of MTOR complex 1)
- LPIN1 (lipin 1)
- TRIB2 (tribbles pseudokinase 2)
- TPT1 (tumor protein, translationally-controlled 1)
- LSAMP (limbic system associated membrane protein)
- FMN1 (formin 1)
- BCAS3 (BCAS3 microtubule associated cell migration factor)
- LPP (LIM domain containing preferred translocation partner in lipoma)
- EXT1 (exostosin glycosyltransferase 1)
- SEPTIN9 (septin 9)
- SMAD3 (SMAD family member 3)
- MBD5 (methyl-CpG binding domain protein 5)
- FRMD4A (FERM domain containing 4A)
- CEP95 (centrosomal protein 95)
- WDR26 (WD repeat domain 26)
- KDM4C (lysine demethylase 4C)
- ASCC3 (activating signal cointegrator 1 complex subunit 3)
- FBXL20 (F-box and leucine rich repeat protein 20)
- COL4A2 (collagen type IV alpha 2 chain)
- KLHL13 (kelch like family member 13)
- AUTS2 (activator of transcription and developmental regulator AUTS2)
- AHNAK (AHNAK nucleoprotein)
- ADGRG6 (adhesion G protein-coupled receptor G6)
- HIF1A (hypoxia inducible factor 1 subunit alpha)
- PRKRIP1 (PRKR interacting protein 1)
- COL3A1 (collagen type III alpha 1 chain)
- AKAP12 (A-kinase anchoring protein 12)
- MSI2 (musashi RNA binding protein 2)
- ANTXR1 (ANTXR cell adhesion molecule 1)
- ZBTB20 (zinc finger and BTB domain containing 20)
- AKT3 (AKT serine/threonine kinase 3)
- PHF3 (PHD finger protein 3)
- HNRNPH1 (heterogeneous nuclear ribonucleoprotein H1)
- MYO6 (myosin VI)
- CD55 (CD55 molecule (Cromer blood group))
- MBNL2 (muscleblind like splicing regulator 2)
- CEP170 (centrosomal protein 170)
- SQSTM1 (sequestosome 1)
- IRF2BP2 (interferon regulatory factor 2 binding protein 2)
- KCNT2 (potassium sodium-activated channel subfamily T member 2)
- SLC25A37 (solute carrier family 25 member 37)
- RAB1A (RAB1A, member RAS oncogene family)
- NAP1L1 (nucleosome assembly protein 1 like 1)
- GPC5 (glypican 5)
- IARS1 (isoleucyl-tRNA synthetase 1)
- PALM2AKAP2 (PALM2 and AKAP2 fusion)
- HNRNPA2B1 (heterogeneous nuclear ribonucleoprotein A2/B1)
- RPS17 (ribosomal protein S17)
- RAP1B (RAP1B, member of RAS oncogene family)
- ATXN10 (ataxin 10)
- DSCAM (DS cell adhesion molecule)
- SSBP3 (single stranded DNA binding protein 3)
- ITPRID2 (ITPR interacting domain containing 2)
- ZC3H11A (zinc finger CCCH-type containing 11A)
- RBM20 (RNA binding motif protein 20)
- ZFAND3 (zinc finger AN1-type containing 3)
- SBF2 (SET binding factor 2)
- SEC31A (SEC31 homolog A, COPII component)
- AHR (aryl hydrocarbon receptor)
- DNAH14 (dynein axonemal heavy chain 14)
- TBL1XR1 (TBL1X/Y related 1)
- MAP3K1 (mitogen-activated protein kinase kinase kinase 1)
- PDE4D (phosphodiesterase 4D)
- HELZ (helicase with zinc finger)
- CLTC (clathrin heavy chain)
- PARP14 (poly(ADP-ribose) polymerase family member 14)
- ANO6 (anoctamin 6)
- GNG2 (G protein subunit gamma 2)
- MTDH (metadherin)
- GULP1 (GULP PTB domain containing engulfment adaptor 1)
- ROBO2 (roundabout guidance receptor 2)
- ARHGEF12 (Rho guanine nucleotide exchange factor 12)
- RTN4 (reticulon 4)
- TENT2 (terminal nucleotidyltransferase 2)
- CMSS1 (cms1 ribosomal small subunit homolog)
- IGF2BP3 (insulin like growth factor 2 mRNA binding protein 3)
- PCBP3 (poly(rC) binding protein 3)
- ADARB1 (adenosine deaminase RNA specific B1)
- RBMS3 (RNA binding motif single stranded interacting protein 3)
- CANX (calnexin)
- GOLGA4 (golgin A4)
- VMP1 (vacuole membrane protein 1)
- ERRFI1 (ERBB receptor feedback inhibitor 1)
- WDR33 (WD repeat domain 33)
- DDX17 (DEAD-box helicase 17)
- HPCAL1 (hippocalcin like 1)
- HNRNPU (heterogeneous nuclear ribonucleoprotein U)
- RPL12 (ribosomal protein L12)
- LIMCH1 (LIM and calponin homology domains 1)
- CTSB (cathepsin B)
- HNRNPD (heterogeneous nuclear ribonucleoprotein D)
